# CBX5

Organism: Homo sapiens
Source: CM4AI KOLF21J CRISPRi Gene Perturbation Atlas, Harmonizome

Up-regulated genes (254):
GALNT5, FAM187B, KRT17, INSM2, CIMAP1D, OR1C1, NT5C1A, OPHN1, PERM1, AQP8, TNFRSF9, RNF227, CA8, GSG1L2, TMEM121, SPDEF, PPP1R27, GSC, PATE1, IL36G, FMC1, GCSAML, GNB3, TRIM31, ACKR1,
SCNN1D, RAB41, INSL6, NGB, NRSN2, CYP24A1, TIGD7, HS3ST6, ELOVL1, TMOD4, CIMIP4, SHISA8, BMP3, GABRG1, SPEGNB, ZSCAN21, DEFB109B, SINHCAF, SPRR1B, TMEM40, WDFY4, MAN2A2, PPHLN1, CAPN9, RNF39,
PAPOLG, C2orf66, GFRA3, SMLR1, OR4D2, TMEM60, ACER1, CYP2D6, TMEM191B, LRRC70, CDKN2B, LSM14A, SCRT2, MEIOSIN, SCN2B, PRB4, GOLGA7B, PRDM16, GRAP2, USP25, TEX53, HK3, H2BC3, CARD16, MYH7B,
DYNAP, MYEOV, GZF1, FUT6, F7, PRAP1, OCSTAMP, C19orf53, SMIM5, HBE1, SERPIND1, SLC7A9, GGT5, GMNC, LTB4R2, GSC2, DNAJC17, APOC2, ZNF534, AVPR1A, LOC124906892, ORM2, ATP1A2, TARM1, UBA7,
SLC38A8, GPR146, SRGN, DEK, SAG, LVRN, KCTD16, RHNO1, AVPR1B, LILRA6, FGF7, IL12A, WDR87, RRAGD, TMIE, PLAAT2, GYPB, EXT2, RHOH, CBLN3, BCO1, UBL7, MYOM2, TRIM67, CCDC154,
MOS, SPATA25, PRMT7, OXGR1, SFXN3, PGC, RGCC, SLC6A20, RGPD3, LY6G6F, CEP295, NPAS4, AVP, PSAPL1, H2AC1, RSPH10B, ELAVL4, CD1C, OR56A4, KCNE4, GCNT3, CABS1, SLITRK1, HAUS4, TPPP,
WFDC10A, RASSF10, CFHR4, OR13A1, NXT1, PTGDR2, OR2A42, SLC36A2, C5orf15, ALX4, CXCL13, TCP11, BDKRB2, GAL3ST2, TRPC7, MAEL, MAGEC3, EDEM3, PKIA, ANKRD30B, CCR7, GAST, SYN2, SELPLG, PRPH,
UBXN11, RGS9BP, FAM167B, ANKRD20A1, SCNN1B, ADORA3, SLC22A7, GNRH2, SPATA46, HES2, SPP2, PRR23A, NPFFR1, SDR16C5, CPHXL, CHD7, ZNF714, ZNF354A, SECISBP2, WFDC9, AGAP2, ZNF217, SMIM22, GRIN3B, CHRND,
SLITRK6, CEP83, DNAJA3, HAS1, THEMIS, TNFRSF10C, DEFB134, HTR1B, TUBA3E, VWA3A, IGDCC4, C1orf185, CAMK2A, SLC22A11, PDYN, MRI1, LY96, FUT3, PRDM5, AKNAD1, VAV1, CFAP44, NPIPA8, PSCA, CLCN2,
SLC30A4, FNDC8, LTF, GLUD2, CST11, TBX3, PNLIPRP3, GSDMC, ALOXE3, IL16, LOC107986837, ISLR2, ZC3H11C, RESP18, RGPD1, ZMAT2, ATP13A5, DMTN, ITGB1BP2, GNAT3, PNOC, MAP3K7CL, CANX, ALG10B, SIM2,
ABCA9, FAM20B, C22orf31, HEPACAM
